Gene list: MAP2K6 knockdown 96h HCC515
Species: Homo sapiens
Database: Enrichr library L1000 Kinase and GPCR Perturbations
Set type: genes differentially expressed after knockdown, knockout, mutation or overexpression of the named gene
Resource: https://clue.io/

Up-regulated or higher (300):
GPATCH4, LXN, P3H3, ZC3H7A, ABCB8, NBN, MRPS28, POT1, RNASEH2A, BRINP1, GML, PITPNM3, UGGT2, GSN-AS1, RPS12, ERO1A, SCRN3, RASGRP2, MRPL3, STX7, MLNR, TNXB, OTOF, ALAD, ASNS,
CCL25, ANKS1B, CBARP, DNAJC24, FLJ20712, AKAP5, SMC6, TAF4, ELOA2, TMPRSS5, BOLA1, DSN1, FGF22, DTNB, ZNF274, LPA, CPLX2, USP9X, ST3GAL2, MBD2, GRIK1, SYPL1, LHX5, SCN8A, TAF7,
OR1F2P, LOC220077, OR3A3, HTR7, USP11, ADAM18, LTC4S, KCNC4, CCNE2, MAPK8IP1, AGPAT3, SLC35E2B, NUCB2, WNT11, MAGEB4, ATP4A, RPL24, AP3D1, CSN2, LOC100130741, EFR3B, SLC16A3, ELOB, SLC12A3, CSNK2A2,
ST7L, RPL35A, PCDHGA11, NPR3, ZNF287, CUX2, RIGI, DLL3, ICE1, GID4, BRAF, RFX7, BTK, RDH11, FKBP1A, PDE11A, EI24, TNR, APOBEC1, TIMP4, RBP4, ZNF335, NGB, KCNK1, MAGEC1,
WTAP, MPL, ADRA1A, DSG2, CCL1, PSMG2, FUBP1, WEE1, UBE2J1, GRK3, GDF10, TAS2R13, MBD5, GPR6, COL5A3, CPNE6, PLIN1, PSG11, NPAS1, POLA2, NCK1, GUCA1A, AFDN, PRO2964, GNAZ,
TNFRSF21, PPP2CB, HINFP, MYRF, LPCAT4, TBL1Y, ATG5, STK4, TADA2A, RALGAPB, HNRNPM, ADGRF1, ECHS1, UFL1, KIAA1614, NCK2, ANKRD6, MPIG6B, SLC37A1, FMO6P, UBE2C, SCNN1B, LSM14B, FAM124B, CTBP2,
HUNK, NTHL1, KANK3, PVT1, RMDN3, PDP1, CABYR, CHRNA10, TLX3, CRHR2, CCDC30, FKBP4, HNRNPK, RASAL2, PAX4, SAFB, FBXO22, LRP6, PIDD1, MEF2A, OR1E1, GLE1, MOGAT2, CYP11B1, PLEKHH3,
CABP2, PGM3, EPB41L5, RAP2A, PARPBP, ARC, LARGE1, GRIP1, MYO7B, RAB7A, SIRT3, ASMT, TWF1, BLVRA, CATSPERB, GRTP1, NPY5R, ELOVL6, EPB41L1, PPP3R1, DYRK1A, DIAPH2-AS1, MAPK4, ARFGEF2, CA8,
FRMPD4, HTR1E, PLCB3, SLC15A1, AMH, FAIM, KCNB1, SYNGR3, PRND, SLC25A17, TEDC2, ERCC3, MTMR8, G6PC2, PIK3R5, BORA, GTF2H3, RGS10, FAM86B1, CLN6, FDFT1, N4BP1, PHLDA3, ZPR1P1, TOP3A,
DPY19L2P2, CEP192, RTF1, MAN1A2, CBY1, DAB1, OPRL1, SRR, ZC3H7B, SNTB2, EPS15L1, HMGB1, OR2H1, RAB27B, PLA2G2D, HOXA10, ESRRB, NOP14-AS1, GCC2, OLFM4, SLC5A1, MAP3K5, DNMT3L, COLEC12, FGD2,
EVI2A, KLHL25, PIK3C2G, H1-1, MEFV, PPP1R2C, RPL39L, TFDP1, KCNH1, RSU1, CHAF1A, SCFD1, CYSLTR1, ALOX5, GP9, RS1, NCBP1, DNAAF5, BST2, CENPO, HABP4, RASGRF1, RAB6A, IL9R, IRX5,
MCAM, PEMT, ADAM7, BIRC7, LUZP4, ANXA2P1, ICA1, H2AC18, SLIT3, GAL3ST1, CASP8AP2, ZBTB6, RBMXL2, PAX3, ATXN2L, ZNF177, SLC5A7, TP73, SLCO1A2, MICALL1, TDRD1, ECM2, ANKRD1, TAF9B, KCNB2

Down-regulated or lower (300):
B3GAT3, SPPL2B, MINAR1, MTMR1, LIG1, UBN1, GHR, MLLT1, TNK1, PLPPR2, HAUS4, STARD7, SLC5A5, PLA2G5, ZNF180, NDUFA9, COPZ1, PNP, NEUROG2, SRP72, TBX4, CNOT8, TPT1, FRG1, EMC3,
GPS1, FAABTP, CRY2, CDKL2, ZNF692, CCDC88C, LOC157562, HRH1, MRPL2, SMG9, GPN1, RAC2, COL7A1, PP14571, CRYBA2, ACOT13, SIM1, RUFY3, PTK7, SFTPD, RASSF1, DHODH, G6PC1, TICAM1, BFSP1,
TFCP2L1, RPGR, ASIC1, RPS21, OPN1SW, EMC1, TBKBP1, OR3A1, SLC66A2, RCL1, SLC23A2, RBM48, FTL, ASB7, VIM, CDKN2D, SLC35A2, OSBP, MAP1B, SLC30A1, MPC2, ING1, TP53BP2, KDM4A, HDAC4,
BORCS8, ACLY, PCGF1, EEF1A1, TRIT1, RBBP6, HMGXB3, DDX23, RSRC1, AHCYL2, TACSTD2, RPS18, LOC100294145, AMDHD2, OTUD4, LRAT, FUT9, ZNF3, FADS3, CDK12, SUOX, PIK3C3, SORT1, THEM6, NAT9,
RETREG1, RBM39, KATNIP, UGT2B15, CFAP70, CRYGC, RHAG, ORC4, VPS37B, UGT2A3, ASIC3, EMP3, DIABLO, GEMIN8, DNAH2, WAPL, MAP3K12, RPL32, ST8SIA2, RRP8, RPLP1, ZBED4, PGM1, SNF8, NPIPA1,
SERPINF2, CADM3, AQP4, CACNG1, KCNA5, SOCS3, SNRNP35, RPS23, PXMP4, MAP3K13, IDS, ATP5F1B, EBLN2, LOC400084, NSD3, CRYAB, NDE1, CDC14B, ARHGAP45, ACVR1B, FCN2, YPEL1, PRMT8, XPNPEP3, TRADD,
AGO2, RYR3, CTDNEP1, PICALM, BTRC, RPL41, GDF11, SLC7A5, PHF10, KLK2, HTRA1, CAPN10, SLC44A1, BTN2A2, SFSWAP, CHKA, PRDM9, SDC2, RPS24, SEC14L1, SLC38A12, MIP, MAP4, GOLGA3, ZNF473,
HNRNPH2, PPP1R10, SLC35B1, GSS, CUTA, F10, TUFM, CTF1, SIRT4, RPLP0, TXNL1, MZF1, ABHD8, ARID5A, HSPBP1, PLEKHM2, PKD2L2, STC2, NOL6, USP6NL, SCNN1D, DCAF11, MC3R, RPS13, IGH,
PQBP1, RNF40, MGA, GORASP2, MAGEC3, CDKN2A, DDAH1, ANXA11, SMG8, IFNG, ERCC1, RPL13P5, TBC1D10B, KEL, ADGRA3, MRPS15, GTF2H2B, HSPB2, PRAF2, ATG9A, SP3P, KRIT1, NCAPH, ZNF225, IFT46,
RCC1L, PBXIP1, ASPSCR1, ESD, PLK3, RPL23A, TMEM258, RPL7A, ADAM9, CILK1, FAM3A, MVP, WRNIP1, ARSD, CCR10, ELP6, GMEB1, MTERF1, TMEM187, ZFP36L1, MTMR10, KCNQ1DN, CLP1, RASA4, RAB27A,
TUBA1B, SLC12A9, POU6F1, TARBP2, LSM12, GPR85, ANKRD2, NEDD8, NBAS, DALRD3, MARCO, RAD54L2, MID2, RPS10, TRMT9B, PEX14, CR1, TLK1, LCAT, STK17A, WSB1, IL9, NBPF10, B9D2, MYH3,
EED, BTN3A2, ZNF35, RPL34, SNRNP200, SYNRG, ZNF446, TIMP1, STAMBPL1, CYP3A43, PPP1R37, GCLM, MAIP1, UBC, TCP10L3, RTL8A, PRKAR2A, LRP10, SNRPC, PRR16, RIPK4, IRF3, UNC5C, CD5L, ITCH
